Colorectal Cancer Colon (Whole tissue) GSE74369
Homo sapiens, Enrichr library RNA-Seq Disease Gene and Drug Signatures from GEO

Study: GSE74369
Set type: genes differentially expressed between conditions of a GEO RNA-seq study
Resource: http://www.ncbi.nlm.nih.gov/geo/

Up-regulated or higher (498):
AAMP, AARS1, ABCB7, ABCF1, AC013461, ACP5, ACTB, ACTL6A, ADAM10, ADAM19, ADD3, ADGRE5, AHCY, AKR1A1, AMZ2, ANAPC11, ANXA2, ANXA5, ANXA6, AP2M1, APEX2, APOL1, ARF1, ARFGAP2, ARHGDIB,
ARID5B, ARPC1B, ARPP19, ASAH1, ASPH, ATF4, ATP5F1E, ATP6AP2, BANF1, BCAP31, BGN, BHLHE40, C1QB, C1R, C1S, C3, CACYBP, CALR, CANX, CARS1, CASP2, CBX3, CBX5, CCAR1, CCL20,
CCND2, CCT3, CCT5, CCT6A, CCT7, CD44, CD46, CD68, CD74, CDC5L, CDC6, CDCA7, CDCA8, CDH1, CDH3, CDK4, CEACAM5, CEACAM6, CFB, CHCHD2, CHI3L1, CKS2, CLIC1, CNBP, CNDP2,
CNN2, COL1A1, COL1A2, COL3A1, COL6A3, COMMD6, COMT, COPB1, COPS6, COPZ1, CPNE1, CPSF3, CSNK1D, CSNK2A1, CTNNB1, CTSB, CTSC, CTSK, CTSL, CTSV, CUL4B, CXCL1, CXCL10, CXCL8, DAP3,
DCAF13, DDX1, DDX27, DDX3X, DKC1, DNAJA1, DNAJB1, DNM1L, DPEP1, DSG3, EEF1A1, EEF1D, EEF1G, EEF2, EIF2S2, EIF2S3, EIF3D, EIF3E, EIF3H, EIF3M, EIF4A2, EIF4G2, EIF4H, EIF6, ELF3,
ENO1, ENPP2, EPRS1, ERBB3, ERGIC3, ETS2, EZR, F11R, FASTKD4, FAU, FCGR2A, FOXO3, FSTL1, FTH1, FTL, FXYD5, FYB1, G3BP1, GAPDH, GBP2, GBP4, GBP5, GDI2, GM2A, GNAS,
GNL3, GNPDA1, GPI, GPX2, GSTP1, GTF3A, HBS1L, HDLBP, HLA-A, HLA-B, HLA-C, HLA-DPA1, HLA-DQA1, HLA-DQB1, HLA-DRA, HLA-DRB1, HLA-DRB4, HM13, HMGA1, HMGB1, HNRNPA1, HNRNPA2B1, HNRNPF, HSD17B4, HSP90AA1,
HSP90AB1, HSP90B1, HSPA1B, HSPA5, HSPA8, HSPB1, HSPD1, HSPE1, HSPH1, HUWE1, IARS1, IDH3G, IFI16, IFI30, IFITM1, IFITM2, IFITM3, IFNGR1, IGHG2, IGHG3, IGHG4, IGHGP, IL32, ILF3, ILK,
IRF9, ITGB1, ITM2B, KDELR1, KIDINS220, KPNA2, KRT18, LAMA3, LAMC2, LAP3, LAPTM4A, LARS1, LASP1, LCN2, LDHA, LDHB, LGALS1, LIPA, LRBA, LUM, LY6E, LYZ, M6PR, MACROH2A1, MAPK1,
MCM3, MCM7, MCRS1, MDH2, MEA1, MET, MFAP1, MIF, MKI67, MMP1, MMP12, MMP2, MMP3, MOB1A, MORC4, MRPL45, MRPS10, MRPS17, MSN, MT-CO1, MT-ND1, MTDH, MTHFD1, MYC, MYDGF,
NAMPT, NAP1L1, NAP1L4, NAT10, NDUFS2, NFE2L2, NME2, NOB1, NOL11, NONO, NPM1, NQO1, NUB1, NUCLEOLIN, NUP58, NUP62, NUTF2, OAZ1, OLFM4, ORC4, OTUB1, P4HB, PA2G4, PABPC1, PABPC4,
PARP9, PCMT1, PCSK5, PDIA3, PDIA6, PDXK, PERP, PGD, PGRMC1, PIH1D1, PKM, PLAT, PLAU, PLAUR, PLIN2, PNPT1, POLD2, POMP, POSTN, PPA1, PPIA, PPP1CA, PPT1, PRDX1, PRDX4,
PRMT1, PRPF40A, PRPF6, PRPS2, PRR15L, PRSS2, PSAP, PSMA2, PSMA7, PSMB5, PSMB8, PSMB9, PSMC4, PSME1, PSME3, PTGES3, PTMA, PUF60, QARS, RAB2A, RACK1, RAD21, RAD23A, RAN, RBBP4,
RBBP7, RBM18, RBM3, RBM39, RBMX, RGS2, RHBDD2, RIC8A, RNF114, RNF43, RP11-217O12, RP11-572P18, RPL10, RPL12, RPL13, RPL13A, RPL14, RPL15, RPL18A, RPL19, RPL21, RPL23, RPL23A, RPL24, RPL27,
RPL27A, RPL28, RPL29, RPL3, RPL30, RPL31, RPL32, RPL34, RPL35, RPL35A, RPL36, RPL36A, RPL37, RPL38, RPL39, RPL4, RPL41, RPL5, RPL6, RPL7, RPL7A, RPL8, RPLP0, RPLP1, RPLP2,
RPN1, RPN2, RPS10, RPS11, RPS12, RPS13, RPS14, RPS16, RPS18, RPS19, RPS2, RPS20, RPS21, RPS23, RPS24, RPS25, RPS27, RPS27A, RPS3, RPS3A, RPS4X, RPS5, RPS6, RPS7, RSL1D1,
S100A11, S100A4, SAT1, SCD, SCPEP1, SDC4, SEC31A, SEC61A1, SERPING1, SET, SF3A1, SF3B3, SHISA5, SINHCAF, SKIL, SLC12A2, SLC25A6, SLC31A1, SLC38A1, SLC39A1, SLC39A4, SLC39A9, SLC7A7, SND1, SOD2,
SPARC, SPATA13, SPINK1, SPP1, SQSTM1, SRP54, SRSF2, SRSF7, ST13, STAT1, STIP1, STOM, STRAP, STT3A, SULF1, SUMF2, SUMO2, SURF4, SYNCRIP, SYS1, TAF7, TAGLN, TAGLN2, TALDO1, TAP1,
TCEA1, TCP1, TFRC, TGFBI, THOC5, THY1, TIMP1, TIMP3, TKT, TMED4, TMED9, TMEM123, TMSB10, TOB1, TOMM34, TOP2A, TOR1AIP2, TPI1, TPM2, TPT1, TUBA1B, TUBA1C, TUBB, TULP4, TWSG1,
TXNRD1, UBA52, UBAC2, UBC, UBD, UBE2C, UBE2I, UBE2L6, UBE2V1, UBE2V2, UBE3B, UBXN4, UQCRB, VMP1, WAPL, WARS1, WDR77, WSB1, YIPF3, YWHAZ, ZDHHC9, ZKSCAN1, ZNF317

Down-regulated or lower (497):
PDCD4 CD4 PUM1 CRIP1 AMT PADI2 CMPK1 VSIG2 NANS ADAMDEC1 CASP7 SPINK4 TMCC3 FUT3 CCNG1 MRPS25 LANCL2 IGKV3-20 SLC26A2 TRPM6 SELENOI NT5C3A GPATCH8 TMBIM4 S100A10
PTPRF ACAT1 LIMA1 GPR15LG CCDC47 PHGR1 ALDH3A2 TMEM50B CES2 B3GALT5 PDHB IGLL5 COX7A2 SLC17A5 VSIG10 CDC42 SYTL2 HEPACAM2 PYY FMO5 DDX18 SAR1A SERF2 PTPRB SDCBP2
PRR13 IQGAP1 CAPN6 CLIC5 OXA1L ITM2C B4GALT1 LAMTOR5 FOXP1 FNIP2 TMEM238L SULT1B1 RAB27A SH3BGRL2 TSPAN8 JCHAIN DSC2 B3GNT5 CASP1 CEACAM1 NBR1 SLC44A4 B2M PFKFB2 PPP4R3B
ATP5MC3 CNN3 RHOC MTO1 FAM162A DYNC1H1 TXNDC17 IFI27 SLC30A7 COX7C MT-ND2 S100A14 NXPE4 CD63 CTSE CHMP2B SCNN1G NEDD4L MALL MUC12 MT-ND5 IGLC2 IGLV2-23 CD164 ECI2
ELOVL6 SELENOT COXFA4L3 ARAF HAPSTR1 TXNIP MYL6 EXPH5 MS4A12 MUC13 GALE MT-CO3 HSPA9 ACTG1 ANKFY1 MT1E B3GNT7 MXD1 SDHD BZW1 S100A6 TMX2 PDLIM1 VWA5A CYP3A5
ALDH9A1 LXN CYSTM1 YTHDF2 HSD17B2 CLDN8 ELOVL1 MICOS10 ATP5F1B IVNS1ABP IGKC TSPAN6 GRN CLDN7 SDHA CH507-9B2 CFH SELENOP MT-ND4 RBM47 SNX27 GBP3 EPB41L4B CALML4 STK38
ACAA2 GCNT3 CLCA1 VDAC2 TENT5C GCG DNAJC3 DRG1 SDHC UGDH GOLGA3 CAPNS1 MT-ATP6 SUCLG2 ETNK1 SPCS1 FARSB ATP5MG ARF4 GOLGB1 COX4I1 SGK1 PMPCA HADHA SELENBP1
EHF SULT1A1 MUC20 ATP10B VIL1 LMBR1L MT-CYB CAT KITLG HMGCR IK GABARAP UQCRQ PSEN1 CAB39 ADH1C MARS1 PRDX5 SLC4A4 LGALS4 BTN2A1 MTRNR2L6 RNASE1 TMEM45B LRPAP1
PRSS8 GOLM1 HMGCL NOX1 CEACAM7 CYP2J2 UGT2B17 PLAC8 DNMBP EIF4EBP2 HIGD1A PAFAH1B2 SIRAL1 ST6GALNAC6 KRT20 DPP3 SYNPO2 DPH3 CAPZB PLS1 TMCO1 SLC25A11 CCDC80 HMGN2 RPL36AL
FAM3D MDH1 RTCB ITLN1 SRP14 KRT8 LGALS9 CA4 AKR1B10 CD177 RTN4 WFDC2 PAPSS2 DCN AKAP19 HHLA2 SMPDL3B GRIPAP1 LNPK IGKV2D-28 PSMC5 ATP1B1 PPP2R1A AGR3 GFPT1
SIAE ORMDL3 TMC4 RETSAT IFT57 SQOR MRPS9 ATP2A2 SLC35A1 DHRS9 ANPEP KCNK1 IGKV4-1 DMBT1 IGHA2 FXYD3 MAGT1 ACADSB CA1 COX15 MIA3 SH3BGRL3 GSKIP COX6A1 AQP8
SELENOW SSR1 TMEM59 CHMP1B TIMM21 UQCRC2 TTC39A EAPP MAPK6 ATP2B1 LITAF NDRG2 AP1G2 CLRN3 TNFRSF1A BTNL3 TCTA XRCC6 ECH1 ASS1 LIMK2 MUC2 CKB MT1X COASY
CYFIP1 TNFSF10 PRDX6 HMGCS2 TMPRSS2 MYL12B CAP1 CASP3 TFF3 BET1L CAPN2 BCL2L13 ACTG2 PLA2G2A AGR2 RIOK3 IL2RG ARF6 MGST3 CDHR2 CD24 ARL14 ST6GALNAC1 LIPH KLK1
SRPK1 ABI1 S100A16 HK2 COG7 HSD17B11 HDHD2 MTRNR2L8 GOLIM4 ZG16 FAM32A TMED2 MAOA TUFM ATP5F1A STAP2 SF3B1 COQ9 CA2 FLAD1 CAST FZD5 REG4 YME1L1 GUCA2A
IL6ST HADHB NDUFV2 ATP5PO ATP1A1 TMBIM1 RPS4Y1 IL10RB MRPL38 SLC7A8 PPP1CB LGALS3 ETFA FHL2 SLC28A2 CDH17 DYNC1LI2 IGLV2-8 GHITM ORMDL2 PDGFRA MTRNR2L10 CDC42SE2 CTTN EDIL3
TSPAN1 SCP2 GPX3 MT-CO2 SELENOS MT2A SMIM14 UGT2A3 OPA1 SCNN1B ABI3BP CALM1 ABCD3 IGHA1 EIF1 ACADVL IGLV2-14 IGLC1 MARCKS NME6 SUCLG1 MT1G LYPD8 ADTRP HERPUD1
SLC26A3 KCTD9 PTP4A1 MTRNR2L12 GUCA2B CHP2 HEPH ATP5PB EPS8L3 APOBEC3C BTNL8 FCGBP PIK3CB UGP2 TSC22D1 CLCA4 UQCRC1 MTRNR2L1 SATB1 TPH1 ATP5MC1 FABP1 CHMP5 B4GALT3 ACO2
GNG12 YWHAE PCK1 KRT19 EIF3A SRI GPRC5A BCL10 UQCR10 LSS GALNT4 ALAS1 DSG2 METTL14 IGHM RETREG1 MEP1A TMIGD1 MRPS30 PSMC6 APP GLE1 AOC1 TRABD2A ETHE1
FAM177A1 NFATC2IP SLC25A5 UBXN1 SERINC1 NIPAL3 IGLC3 GPA33 LPAR1 ATP6V0D1 PJA2 BSG TFF1 AHCYL2 MGLL RAB11A TSPAN3 PARM1 ABHD17C HPGD APPL2 CEBPZ TRIM40 NDUFA10 MRPL42
RAB14 TRAF3IP2 NUMB SLC25A24 ECHS1 UBR7 CA7 SERPINA1 FGL2 CHP1 FLNB EMP1 TDP2 ALDOA LDLR PKP2 TMEM98 ISX BAK1 CPT1A MYNN PRKACB
